Organism: Homo sapiens
Source: Enrichr library MCF7 Perturbations from GEO
Set type: genes differentially expressed in MCF7 cells after a perturbation
Resource: http://www.ncbi.nlm.nih.gov/geo/

Up-regulated or higher (215):
ABCA1, ABCC5, ABCG1, ACSS3, ADGRG1, AGR2, AGR3, AHRR, ALDH4A1, ANXA3, ANXA9, APOD, ARHGAP18, ASB9, ATOSA, ATP2B1, ATP2B1-AS1, BAG1, BCAR3, BEX4, BIK, BLNK, BMF, BTG2, C3,
CAB39L, CAMK1D, CAMK2N1, CCDC125, CCDC83, CCNDBP1, CCNG2, CDK6, CFAP206, CGN, CLDN9, CLIC3, COL27A1, CPAMD8, CPNE4, CREBRF, CTSH, CYFIP2, DDIT4, DDR1, DEGS1, DEGS2, DLX2, DMAP1, DRD1,
DUSP10, DYNLRB2, EFHD1, EFNA1, ELF3, ELF5, ENC1, ENTREP1, EPHA4, ERC2, FAM107B, FAM110B, FAM110C, FCRLB, FGF13, FHL2, FOSL2, GALNT10, GHR, GPR160, GRAMD2B, GSAP, H2AC6, H2BC21, H2BC4,
H2BC8, H3C10, H3C6, HEATR5A, HLA-DRB1, HLA-DRB5, HOXC13, HSPB8, ID1, ID2, ID2B, ID3, IER3, IFI44L, IGDCC3, IGFBP3, IGHE, IGHG2, IGSF5, IL1R1, INHBB, IQCH-AS1, JUP, KIF12, KLHL24,
KRT13, KRT15, KRT80, LHFPL2, LIMA1, LINC00963, LINC01588, LOC100129550, LOC100288985, LOC100506979, LOC100508342, LOC101926996, LOC284379, LOC653602, LOC727916, LXN, LYN, LYPD1, MAD1L1, MB, MID2, MISP, MKNK2, MXD4, MYO1B,
N4BP3, NBEA, NKAIN1, NTN4, NUAK1, ORAI3, OSCP1, PALM3, PIK3R3, PKDCC, PLGLA, PLGLB1, PLK2, PLPP2, PNRC1, PPL, PPP1R18, PRR5-ARHGAP8, PRSS8, PTGES, RAB26, RAB27B, RAB37, RAB3D, RAB40B,
RASD1, RBL2, RFX5, RHOBTB1, RIN2, RND3, RNF43, RPS6KL1, RUNDC3B, S100A14, S100A16, SALL4, SAMD11, SASH1, SCIN, SCNN1A, SERPINA1, SGCG, SH3BGRL, SH3BGRL2, SIRT2, SKIL, SLC12A5, SLC16A2, SLC26A11,
SLC2A1, SLC6A9, SLFN5, SLITRK6, SOCS2, SPINK4, SRD5A1, ST3GAL5, SYTL2, TARP, TCF7L1, TENT4A, TESK2, TEX14, TFPI, TH, TMC4, TMEM120B, TMEM150A, TNFRSF11B, TNS3, TPK1, TPM1, TRGC2, TSC22D3,
TSPAN1, TSPAN31, TXNIP, UBE2QL1, UGT1A10, VMP1, VTCN1, WDR45B, YPEL3, YPEL5, ZG16B, ZNF185, ZNF467, ZNF750, ZNF804A

Down-regulated or lower (385):
PBK, PRC1, MKI67, METTL4, GINS4, CENPE, CDC25A, SERPINA3, KIF20A, CDKN2C, BRCA2, HELLS, APOBEC3B, LMNB2, CDCA7, RMI2, FANCI, JAK2, IMPA2, RRM2, CCNE2, MOCOS, NUP155, POLE2, LOC100128361,
CDC7, CENPW, AREG, RMI1, RACGAP1, TCF19, CCDC15, BRCA1, FOXC1, MND1, PTPRG-AS1, GAS2L3, VRK1, GMNN, FAM111B, HSPA2, CCNB1, NCAPG2, SLC36A4, PLK1, SMC2, RFC4, SKP2, DEPDC1B, TEDC2,
RERG, CYP4F11, WDHD1, CENPA, TUBB2A, TPBG, CTNNAL1, CENPH, CEP152, BARD1, MYOF, BORA, CKS1B, CENPN, KIF14, KIF2C, CEP85, PHF19, CXCL12, TACC3, NEMP1, SIAH2, H4C3, AP1S2, NEIL3,
MCM7, AUNIP, KNSTRN, SUV39H2, SGK3, C6orf141, MCM2, SOX3, CYP24A1, NPY1R, NCAPH, RAD51, FANCB, FANCA, RPL39L, KIF15, ZNF367, MCM5, RFC2, LOC642846, GLA, CCNA2, RRM1, AURKB, TK1,
TUBG1, UBL7-DT, PMCH, NAB2, HAUS7, CENPI, SASS6, MELK, IGFLR1, ZWINT, PLK4, UBE2C, KCNK5, DNA2, TOP2A, EME1, ARHGAP11A, RAD54B, EGR3, CENPF, SLC68A1, FCMR, SGO1, E2F8, TUBB6,
MREG, CENPL, PTTG1, WFS1, TEX30, CHAF1B, C1orf226, FEN1, PSMC3IP, SYTL4, E2F1, SGK1, LRP8, CDKN3, KIF4A, GINS3, FANCG, NOS1AP, KIF11, ACYP1, SKA3, MNS1, SPOCD1, HJURP, CIP2A,
TMPO-AS1, XRCC3, RFWD3, C4orf46, TSPAN5, BUB1B, ARHGAP36, PDZK1, RUMY4, PRIM1, MDC1, PIMREG, FBXO5, GPR68, CHEK2, ADRA2A, MASTL, LOC100506870, CDCA5, MAD2L1, MYBL2, DOK7, ESPL1, C5orf34, BLM,
FOXM1, CDCA3, ERCC6L, TYMS, ARHGEF39, CENPK, MCM10, DLGAP5, IGSF1, ORC1, SIGLEC15, OIP5, UHRF1, GREB1, C1QTNF6, CCDC77, PSRC1, PCNA, KIF18A, CENPQ, TUBB3, NCAPG, HSD17B6, TICRR, LOC100510377,
SERPINA5, IL17RB, DTL, SNHG3, DHRS2, KNTC1, NR2C2AP, TFF3, TFF1, GTSE1, POLD1, SHCBP1, SLC39A8, NEURL1B, CDC20, MCM4, NCAPD2, HMMR, COL21A1, HYLS1, LOC100288693, SPHK1, RNASEH2A, EPR1, DDX11,
NUSAP1, TMPRSS4, GPR19, DEPDC1-AS1, DSN1, RAD18, ASPM, GPSM2, WDR76, ZWILCH, MTFP1, SFXN2, KIF22, RBM24, HAUS8, SPC25, LOC100507307, MGP, IGFBP4, ITGB3BP, DEPDC1, CDC25C, UBE2T, C9orf40, DONSON,
ZNF850, GEM, POC1A, NUF2, RAD54L, KNL1, CDT1, MSTO1, C12orf60, MRTO4, LOC100506847, CEP55, GINS1, CENPU, CCNF, TUBA4A, SPDL1, TAF5, MCM3, CTPS1, RAD51AP1, CENPM, BRIP1, FAM161A, LOC100506966,
HASPIN, MSMB, PCOLCE2, ELOVL2, TRIP13, CAV1, SDF2L1, FKBP5, KIF18B, CHTF18, NRGN, GCHFR, TMPRSS3, PRAG1, SYNPO2, SLC29A1, BIRC5, TPX2, TREX2, SMIM13, KIF23, CHRNA5, BMP5, SLC25A19, C3orf70,
SKA1, PKMYT1, MAN1A1, LOC81691, C18orf54, RDM1, RIBC2, SPAG5, HAUS1, DDIAS, ZGRF1, RBP7, CTHRC1, ACOT7, ASF1B, NPY5R, NDC80, E2F6, CKAP2L, LMNB1, ANLN, SPC24, PGR, SAXO6, DUSP5,
SLC22A5, PKIB, SUV39H1, C5, NEK2, CDCA4, FIRRM, OVOS2P, RAI14, FHL1, CDC6, RECQL4, MYBL1, FIGNL1, MIR924HG, MTFR2, CCDC74B, POLA2, NUDT1, AURKA, EMC3-AS1, SACK1D, CEP78, LOC100133660, FLJ45482,
PCLAF, POLQ, RFC5, POLE, SLC26A2, LIG1, CDCA2, CDK1, STIL, TRAIP, TUBB4B, PAQR4, CPAP, TROAP, CDC45, ORC6, EPS15L1, CAP2, TTK, CDCA8, DHFR, PRSS23, NDC1, FABP5, EP300-AS1,
VXN, SGO2, CEP72, EXO1, TMSB15A, CKS2, ATAD3B, CBX5, ATAD2, KLK11

Gene set: 4-hydroxytamoxifen(4-OHT) GSE35428 mcf7:337
Study: GSE35428
